# Hypotensive episode C0520541 rat GSE2401 sample 388

Organism: Rattus norvegicus
Source: Enrichr library Disease Perturbations from GEO
Set type: genes differentially expressed in disease samples or models against controls
Resource: http://www.ncbi.nlm.nih.gov/geo/

Up-regulated or higher (339):
Aass Abcd3 Abhd14a Acaa1b Acaa2 Acadl Acadm Acat1 Aco1 Acox1 Acsm2 Acss2 Actg1 Acy3 Adh1c Agxt2 Akr1a1 Akr1b15 Akr7a2 Akr7a3 Alad Aldh1a1 Aldh1l1 Aldh2 Aldh9a1
Aldoa Aldob Amotl2 Apom Aprt Arpc2 Arpc4 Ass1 Atf4 Atp5f1c Atp5f1d Atp5f1e Atp5po Atp6v0e1 Atxn10 Bdh2 Bnip3 Bscl2 Ca12 Ccdc6 Ccn2 Ccni Chac1 Chchd10 Cib1
Clcnkb Nat8f5 Cndp2 Cnn3 Cobll1 Comt Coq6 Cotl1 Cox4i1 Cox6a1 Cox7b Cox7c Cox8a Cpeb4 Cpt1a Cryl1 Csad Csrp2 Cst3 Cstb Ctsa Ctss Cyb5a Cyc1 Cyp2c11
Cyp2c23 Cyp2d2 Cyp4a8 Cyp4f1 Dcaf11 Dcxr Ddah1 Ddt Ddx3x Decr1 Dgat2 Dnase1 Dnpep Ech1 Eci1 Eef1d Eif3h Eif4ebp3 Enpep Ephx1 Etfb Ethe1 Etnk1 F3 Fah
Fam120a Fbp1 Fhl1 Fkbp5 Fmo3 Fth1 Ftl1 Fuca1 G0s2 G6pc1 Gabarapl1 Gamt Gcdh Gde1 Ggh Ggt1 Gjb2 Gns Got1 Got2 Grpel1 Gsta1 Gsta4 Gsta5 Gstm1
Gsto1 Gstp1 Gstt3 Gstz1 H6pd Haao Hadhb Herpud1 Hexa Hmgn2 Hmox1 Hpd Hs6st1 Hsd17b10 Idh2 Idh3g Igfbp1 Igfbp3 Iscu Itgb1 Khk Klc4 Klf15 Klk1 Krt8
Kyat1 Lamp2 Litaf LOC100360056 LOC100360491 LOC100361467 LOC100363838 LOC100912446 Ilrun Kiaa1191 Spout1 LOC501038 Lonp2 Lratd1 Macf1 Map3k12 Mccc1 Mfn1 Mgp Mgst1 Micos10 Mrpl11 Msrb1 Mt1a Mt2
Mtarc2 Myl6 Ncoa4 Ndrg1 Ndufa1 Ndufa10 Ndufa11 Ndufa2 Ndufa3 Ndufb11 Ndufb3 Ndufb9 Ndufs2 Ndufs8 Nme2 Ogdh Oplah Osgin1 Papss2 Pbld1 Pck1 Pdzk1 Pdzk1ip1 Phyh Phyhd1
Pigr Pink1 Pklr Pomp Por Ppcs Ppp2r1b Prdx1 Prodh1 Prodh2 Prom1 Prpf8 Prr15 Psma6 Psmb3 Psmb4 Psmb6 Psmd2 Ptdss1 Qars1 Qprt Rab11fip5 Rab29 Rack1 Rbm3
Retsat Rtraf Ecrg4 Trir Rida Rnaset2 Rnf19a Rpl10 Rpl10a Rpl12 Rpl18a Rpl19 Rpl23 Rpl27 Rpl28 Rpl29 Rpl3 Rpl30 Rpl31 Rpl32 Rpl34 Rpl35 Rpl37 Rpl38 Rpl41
Rpl5 Rplp1 Rps11 Rps15 Rps15a Rps18 Rps20 Rps27 Rps27a Rps28 Rps29 Rps3a Rps4x Rps5 Rps9 Sacm1l Sars1 Sat1 Scnn1a Scpep1 Sdc4 Sdhb Sds Selenbp1 Sgk1
Slc12a3 Slc13a3 Slc17a3 Slc22a6 Slc22a8 Slc25a10 Slc25a25 Slc25a39 Slc25a4 Slc26a1 Slc27a2 Slc2a2 Slc2a5 Slc37a4 Slc3a2 Naglt1 Slc6a18 Snx3 Sod1 Sptan1 Sqstm1 Sra1 Stard10 Stub1 Suclg2
Sult1a1 Sult1b1 Tacc2 Timm13 Tmem123 Tmem140 Tmem205 Tmem248 Tns1 Tomm20 Tpmt Trim28 Tsc22d1 Tsc22d3 Tspo Tst Txn1 Txnrd1 Uba52 Ubc Ugdh Ugt1a7c Ugt2b15 Uimc1 Uqcrb
Uqcrc1 Usp5 Vapa Vma22 Vps29 Wnk1 Wnk4 Xdh Xpot Ypel5 Zc3h15 Zfp354a Zfp36l1 Zmpste24

Down-regulated or lower (261):
Txnip, Pgam1, Thap4, Tfrc, Ifi27, Aspa, Cd63, Gnb2, mt-Nd2, Tmed2, Oxct1, Cxcl12, Spp2, Alpl, Stat4, Arhgap17, Tmem59, Igfbp5, Eno1, Serbp1, C1h11orf58, Srsf5, Slc34a1, Pdia6, Aqp2,
Nherf1, Fabp3, Hsp90aa1, Cd9, Glul, Rhob, Tpt1, Sdf2l1, Pllp, Gatm, Efhd1, HBA1, Serpinh1, Cox6c, Oaz1, Tardbp, Mrpl53, Msra, St6gal1, Fn1, Ak4, Trak2, Atp6v0d1, Zfp106, Hao2,
Slc3a1, Rps16, Snu13, Gclc, Ptms, Ddost, Msn, Fxyd2, Chchd2, Aldh4a1, Ddx17, Hspb1, Atp5pb, Spint2, Lactb2, Pdha1, Cd24, Hspa8, Slc23a1, Mrps11, Abhd14b, Ybx1, Eef1a1l2, Id2, mt-Co1,
Sdhd, Pter, Igf2r, Smagp, Ifitm3, Gclm, RT1-T24-3, Slc1a1, Kcnj1, Ctsb, Scly, Dao, Mpst, Actb, Coxfa4, Umod, mt-Nd1, Prdx6, Arf4, Hnrnpk, Dab2, Canx, Fkbp4, Zmiz1, Chtf8,
Bst2, Ptbp1, Mdh1, Sostdc1, App, Ednrb, Rpl11, Zfp706, Atp5f1a, Arl2bp, Pgpep1, Uqcrc2, Ldha, Rhcg, Itm2b, Hspe1, Lmo4, Galnt11, Slc22a19, Ndfip1, Pfn1, Rab1a, Chmp5, Ncbp1, Capzb,
B2m, Mpc1, Psap, Ppic, Uqcrq, Kap, Glis2, Sult1c2, Serf2, Spp1, Apcs, Slc16a7, Cd81, Cfl1, Cxxc5, Snca, Dnaja1, Vps35, Mxi1, Cx3cl1, Rpl6, mt-Co2, Mep1a, Eif4ebp2, Tuba1c,
Scnn1b, Calb1, Sdc2, Igfbp7, Hcfc1r1, Naprt, Txn2, Cldn2, Calm2, Slc6a6, Hbb-b1, Morf4l2, Nedd4, Aadat, Zbtb8os, Fau, Tma7, Prkaa2, Ddx19a, Cct3, Hsp90b1, LOC100366119, Hspd1, Degs1, mt-Cytb,
Il33, Prkar1a, Rps2, Cldn10, Atp6v0c, Rab11b, Pah, Ctsd, Ywhab, Ndufs5, Hsd11b1, Clic1, H2az1, Ezr, Aqp1, Nfat5, Alas1, Hspa5, Pcbp1, Mme, Prlr, Ncor2, Ca2, Plxnb2, mt-Nd3,
Hnmt, Nid2, Cited2, Prep, Hsph1, Tmsb4x, Calr, Cth, Arf1, Oaz2, Cycs, Vdac2, Cdh16, Hsp90ab1, Eef2, Xpnpep2, Rsrp1, Coa8, Hsbp1, Pebp1, Ptma, Hipk2, Glb1, Ctsh, Atp5pf,
Cryab, Col3a1, Laptm4a, Atp5f1b, Tp53inp2, Selenot, Idh1, Cmpk1, Cgnl1, Col1a1, Ddx6, Hbb-bt, Ciao2a, Oat, Sdha, Cisd1, Tagln2, Atp1a1, Amacr, Plau, Qdpr, Nme7, Rpl18, Tmbim6, Odc1,
Tpp1, H3f3b, Slc7a12, Gpx3, Miox, Acmsd, Hsd11b2, Crtap, LOC100910973, Gtpbp4, Tff3

Study: GSE2401
